Gene set: CPC008 A549 6H-mls-0437446.0001-10.0
Species: Homo sapiens
Database: Enrichr library LINCS L1000 Chem Pert
Set type: genes differentially expressed after treatment with a drug or compound
Resource: https://clue.io/

Up-regulated or higher (201):
HNRNPA3 COPZ1 ERG TM4SF1 IFT81 PSG3 DOCK2 PTPN22 NPAS1 NR4A2 RREB1 PGM5 CTRB2 ADARB1 IFNA10 PROM1 MACIR HTR5A NPRL3 EIF3B KLHDC8A CDO1 PTMA PHC1 NPR2
LOXL2 CLTA OPRM1 CDV3 KLHL20 ITSN1 ASAP2 ADRB3 TM9SF1 IPO7 LOC100287387 LAMA2 RPAP1 LILRB3 NR3C2 IGHM CXCR5 PPFIBP2 NPHS2 DCAF11 BNIP3 MPP3 COL4A3 INPP5B DNASE2
MACO1 PMS2P5 CCDC91 CNPPD1 LHCGR NOS2 B9D2 LOX SND1-IT1 LOC100170939 CEP72 JUN EXT1 NEU2 LAMB4 NOX1 NPHP4 SLC26A1 C2orf68 SYNRG TCF12 NR0B2 CCDC59 IGF1R ARHGAP33
DYNC1LI2 DTNA IER3IP1 EN1 PRCP SHTN1 C11orf71 NOP14-AS1 CARD8 TGM2 KIR3DL1 NRP1 ITGB4 DNAH6 CNOT3 LAMA1 HTT RENBP NR3C1 ITPR3 TM6SF1 LYST HAVCR1 NR2E3 PPIA
CNOT1 UCP3 DPT IL12A MFNG IFI44L KRT4 IDS TMEM161A XK NRXN2 CNOT8 HEXB HSPG2 ATXN2L NTRK2 ETF1 ITPR1 KCNJ16 OLFML2B NR4A3 NOX4 CIB2 ULK2 IL22RA1
ITCH AKTIP AFF1 CA4 ATP6V0A1 ATOSB OR2B2 ITGA2B ARMC6 RETSAT IGF2R SPAG7 CXCL2 L1CAM TRAM2 MAP3K7 CDC14A ALG8 ALPK1 NPHS1 ZWILCH NABP1 RRN3 TMPRSS3 METTL4
RGS9 STAC NOC2L LDOC1 ZBTB24 HLF DDX28 TG OPRPN PPP1R26 IFNGR1 MAPK14 TMT1A PVR CLN8 DOCK6 KRT5 APOOL ARHGAP35 ID3 HSPA1L MAP4K1 IMPG1 PLEKHJ1 ENTPD4
ID4 TCF3 LPCAT4 NPAS2 RASGRF1 CLCNKB ATXN10 KLHL35 CLEC10A CD44 LAMP2 HUNK HUS1 FBXL12 C5 CPSF7 NFIB DKFZP434A062 PGRMC1 WASHC3 DYRK2 DLEC1 UBAP2L MTMR8 PVALB
DTX2

Down-regulated or lower (113):
ABLIM1 AFM AGL AGPAT3 AGPAT4 ALDH4A1 ALOX12 ANGPTL2 ANKRD10 AOC4P AP3S2 APEH ARF1 ARHGAP25 ARHGAP44 ATP2C1 ATXN7L1 B3GALT1 BCR BLOC1S1 BRD4 C3 CALM1 CASP3 CBFB
CCDC33 CCDC40 CCL13 CCNT2 CCT8 CHI3L1 CHIC2 CHST2 CIB2 CLCN3 COL6A1 COL9A1 COL9A2 CRLF2 CROCC CRYZ CSN3 DCAF13 DDR1 DEPDC5 DFFA DIAPH1 DKC1 DLG5 DMAC2L
DNAJA3 DNM1 EED EGFR EML3 EPHA3 ESR1 FANCI FKBP4 FKBP8 FLOT1 FOXF1 FOXO4 FPR3 FUT7 GAA GABRA4 GADD45A GDI2 GMPS HDGFL3 HEG1 HELZ HERC6 HLA-B
HRK HROB ICAM3 IL4R INPP1 JADE2 JMJD6 KIF14 KXD1 LIPA MAP2K5 NOSIP NR1I2 NUSAP1 PCM1 PGM1 PIK3R4 PLSCR3 PLSCR4 PPP1R17 PSME2 PSPH PTK2B RFC2 RFPL2
RHOV RXYLT1 SCP2 SDHB SLC35A1 SPR SQOR STAT5B TNFRSF4 UFM1 USP14 WASHC5 ZNF586
